Organism: Homo sapiens
Source: Harmonizome dataset LINCS L1000 CMAP Signatures of Differentially Expressed Genes for Small Molecules
Set type: small molecule perturbation
Association: gene-small molecule associations by differential expression of gene following small molecule perturbation
Measurement: gene expression by L1000 assay

Increased expression (120):
SPOCK1, TFPI2, ESR1, PRKD1, CPE, 1060P11.3, CP, LAMC2, PDLIM5, P4HTM, IRS1, CIRBP, BIK, SCGB1D2, GATAD1, FCER1G, SLC25A6, AMIGO2, NOP53, MLPH, BPI, CEACAM8, CTSD, CORO1A, PILRB,
SPP1, SCG5, NT5E, FAS, PTEN, FXR1, MAF, LOC100505650, ARID5B, TLE1, SFRP4, ENPP2, ZBTB10, NEAT1, FGF13, ZNF586, LAMB2, PTGIS, ADGRE5, RPL31, PDGFRA, TSC2, OSR2, ZNF277, LCN2,
GRN, CHI3L1, PTN, TRIB2, EXT1, ATMIN, EPN2, PAWR, LETMD1, LDOC1, PSD3, SPDEF, BASP1, IGFBP3, GREB1, DUSP4, FOXG1, PCMTD2, KCNMA1, HBP1, TM4SF1, IRS2, MS4A3, SAT1, PCBP2,
RBPJ, GOLGA8A, LGALS8, PKD1P1, DCLK1, DLK1, EIF4B, RARRES2, CSNK2A2, GJA1, CLDN10, EIF3F, GOLGA8B, ATP9A, DEFA4, PLK2, IMPDH2, GPX4, HP, TGM2, LGR4, MMP7, CCL8, C1R, BSG,
ADAMTS5, TOMM20, BNIP3L, PRG2, IDS, RPL36, SPATA20, MTA1, ZC3H12A, DNAJC12, SF3A2, ZNF91, CDC42BPB, MAN2B1, NINJ2, ABCC4, EIF4A2, ARG1, JAG1, ACTG2

Decreased expression (115):
ACAT2, AKR1C1, AKR1C2, AKR1C3, ALDH1A1, APOLD1, ASF1B, ATAD2, BIRC5, BRCA1, CCNA2, CDC6, CDCA4, CDK1, CDK2, CDKN1A, CDKN3, CENPU, CEP55, CHEK2, CKS1B, CKS2, CLIC4, CSTA, CYP27B1,
DDIT4, DHRS2, DIO1, DTL, EBP, EIF4EBP1, ELOVL6, ENO1, EPB41L3, EZR, FABP1, FABP5, FANCI, FAR2, FEN1, GINS1, GINS2, GINS4, GPX2, H4C3, HACD3, HMGB1, HMGCS2, HOXC10, IGF2BP3,
IGKC, IGKV1-5, IGL, IL7R, LIG1, LMNB1, LRIF1, LSM4, LYZ, MAD2L1, MARS1, MCM10, MCM2, MCM3, MCM5, MCM6, MELK, MGP, MYBL2, MYCBP, NCAPG2, NQO1, NUSAP1, OLFM1, OPN3,
PBK, PCK2, PCLAF, PCNA, PHGDH, PIK3R3, PIP, PLAC8, PNP, POLE2, PRC1, RAB11FIP1, RFC2, RFC3, RFC4, RGS1, RIOX1, RMI1, RNASEH2A, RPL39L, RRM1, RRM2, SDC1, SHCBP1, STMN1,
TACC3, TGFBR2, TIMELESS, TK1, TMPO, TPX2, TRIP13, TSPAN13, TSPAN8, TUBG1, TYMS, VDAC3, VRK1, ZWILCH, ZWINT

Gene list: BRD-K40175214_torin-1_LNCAP_24_h_1.11_um
